Gene list: GABBR2 knockdown 96h A375
Species: Homo sapiens
Database: Enrichr library L1000 Kinase and GPCR Perturbations
Set type: genes differentially expressed after knockdown, knockout, mutation or overexpression of the named gene
Resource: https://clue.io/

Up-regulated or higher (300):
CD27, MAPK4, PDE12, CTAGE1, KLRC4, ZC3H7B, HPCAL1, H3-4, KIAA0087, ZNF287, USP7, FSTL4, CIITA, TEX13A, CAPN10, ASF1A, IGSF9B, ZNF75D, ZNF154, KIAA1614, ADGRB1, PSEN2, SARDH, CNGB3, SPIN2A,
STARD8, PSORS1C1, ZNF835, SEMA3C, ACADL, NTN3, TMEM231, TRPM8, CHRM3, CCK, ELAC2, IL3RA, IBA57, RECQL5, FGD2, PRDM1, ATAD5, LOC100131298, IGH, SEMG1, PRX, H4C6, CDKN2B, GABRP, SNRPD2,
ZNF221, NR5A1, POP7, IFNA16, BMAL2, PCDHGA11, FBXL18, PXN, CACNB1, HMGN5, LRRC47, TCF20, CSF3, DYM, TAX1BP3, ADRA2B, LBX1, ZNF148, PLCB3, NOS1, PSKH1, ZFPL1, BAG5, CD101, FBXW10B,
PAX8, DIPK2B, BMP7, ALPK1, ACKR5, MYH11, DRICH1, TNFSF15, RBP4, DNAH3, SEMG2, VEZT, H2AX, TUBA3C, CKAP4, POM121, OR2J2, BCL2, NDUFAF5, MBTD1, ACR, EFNA2, GTPBP1, UCN, VAC14,
FOXP3, RECQL4, H3C12, CHPF, IGHA1, DTX3, ABCC9, CDH9, PRDM11, ASAP2, GPX5, SNTB2, TRPV6, PRKAR2A, LCOR, ZMYND10, LOC100507630, FOXG1, CYP7A1, POLR1B, NUP88, RAB7A, PAX3, SLC6A4, CLXN,
PEX10, SIX6, BANK1, MUC6, ART1, IMP3, SEH1L, DKFZP434A062, MYF5, PHLDA3, KRTAP4-7, ZNF611, ANKRD1, MAU2, LMTK2, ALOX5, MAPK8IP3, TNK2, YY1, ROBO4, SSX5, DCTN1, SLC25A30, DAGLA, ABCD1,
GRM2, SLC12A4, SLIT1, SMAD5-AS1, SYNPO2L, CSN1S1, CALCR, MTRF1L, HTR2A, PLCH2, PRMT8, DEF6, ESR1, LONRF3, TAS2R14, SREK1IP1, FOXB1, KCNG1, EMCN, TRDMT1, LOC100134713, POLR2C, DLGAP2, TRMT44, GPX3,
FAAP24, TRBV10-2, FZR1, PIWIL2, ZFTRAF1, NDOR1, ST3GAL6, PTMS, LLPH, GLP2R, LRTM1, TREH, IFNW1, GSTA4, CHIA, TRIM3, ATF6B, MED6, SLC6A7, KCNH1, KCNA4, IL18BP, KNL1, RORB, PIGL,
IFT20, KRTAP2-4, A4GNT, KIAA0894, VPS35, CACNA1I, AP1S1, VRTN, FAM120C, IFNA4, WDR44, UCK2, ACSL6, IL17A, GPR135, DLG5, CBX8, KIAA1661, KLHDC4, RTEL1, C22orf46P, GPR45, CD4, ADRA1B, PCDHA10,
SSTR3, ZNF335, HCRTR1, CPAP, FBXW7, TAPT1, CFLAR, PHKA1, UBQLN4, GRIN1, FKBP8, LOC729164, SYT5, KCNJ5, LOC100130741, DAPP1, PDPR, CACNG2, CRISP2, PRKCG, KITLG, CFAP46, DIAPH3, INTS9, ACADS,
CHRND, GDNF, CD44, SP3P, C9ORF38, H2AC15, TAF6L, OSBPL7, CRHR1, SRGN, MYO5A, BTC, IL25, BAZ2A, SSTR2, SCN11A, PRR11, NAG18, CHD5, TMEM260, RBM12B-AS1, SHC3, FZD8, HOXB1, ZGPAT,
CMKLR2, SAA3P, CBFA2T2, SV2C, SRPK3, NOC3L, ASCL3, TNPO1, IL2, PTPRN2, ELAVL4, YJU2, MED9, MLL4, AFDN, BTBD18, FAM76A, PREX2, SGTA, FETUB, RHOD, VPS4B, INPP5K, PDCD4, TRMT61A

Down-regulated or lower (300):
AASS, ABCC4, ABT1, ADAMTS2, ADNP2, AGPS, ALKBH1, ALOX12P2, AMBN, ANTXR1, AP1B1, APC, APOL3, APP, ARF3, ARFGAP2, ASB13, ATF4, ATXN8OS, BATF3, BCAS1, BICC1, BLTP1, BSCL2, BSDC1,
BTRC, C2CD2, CA14, CACFD1, CANX, CAPN2, CAT, CDC37L1, CDH7, CDK1, CDK5RAP3, CDON, CEBPA, CELA3A, CGRRF1, CHRNA2, CHST2, CLCC1, CLEC1A, CLK3, CLPS, CNOT4, CNTN1, CPT1A, CRYBB2,
CSPP1, CTNNA3, CTRB2, CTRC, CTSL, CYP4A11, DAP, DCTPP1, DDX50, DENND6B, DGCR11, DIABLO, DLST, DNAJC9, DONSON, EEF2KMT, EFR3B, EIF2B1, EIF3D, ELF1, ELOVL2, EXOG, EXOSC2, FADS1, FBXO42,
FBXO7, FKBP15, FMO6P, FOXD2, FOXJ2, FTCD, GABPA, GET1, GIT2, GNAO1, GNAS, GOLGA1, GPC5, GPR107, GPR12, GRHPR, GRIN2C, H3C6, H4C2, HABP2, HERC1, HINFP, HMGCL, HNRNPD, HOXC5,
HP1BP3, HSD17B11, IHH, IK, IL1RAP, IL22, IL3, IRF3, ISCA1, JUND, KAT8, KCND1, KCNH2, KCNJ10, KCNMB2, KDELR3, KLF12, KLHL12, KMT2D, KRT3, KRTAP5-9, LDHC, LIMS3, LOC100507619, LOC155060,
LOC283683, LOC388796, LRRC23, LRRC8E, LUZP4, MAGEA3, MAGEA6, MAGI1, MAN1B1, MAS1, MAST4, METTL22, MLYCD, MRPS27, MSRB2, MTG1, MTREX, MYH4, MYL3, MYO19, NAA60, NANS, NAPG, NCAPD3, NCKAP1L,
NDUFB6, NFX1, NHEJ1, NLE1, NME8, NOCT, NOS3, NPC1, NPY6RP, NR2C1, NR6A1, NSA2, NSD1, NUDT13, OPTN, OR1D2, OR2H1, OR5I1, OR7A17, OR7A5, OSBP, OVGP1, OXT, PAPOLG, PART1,
PCSK7, PCYT1A, PEX1, PGPEP1, PHF21A, PIK3C3, PIK3R4, PLEKHM2, PLK3, PMPCA, PNLIP, PNLIPRP1, PNMA2, POLG2, POLR1E, POLR3B, POLR3F, POPDC2, PPARGC1A, PPCDC, PPIB, PRAMEF10, PRAMEF12, PRDM2, PRPF18,
R3HCC1, RAB26, RABEPK, RABIF, RCBTB1, RCL1, REG1CP, RFC1, RGP1, RHAG, RHCE, RMDN3, RNF130, RNF17, RPL39L, RRP9, RSRC2, RUFY3, RUSF1, SC5D, SCAPER, SDHAP1, SENP2, SIL1, SIN3B,
SKAP1, SLC12A6, SLC1A5, SLC22A1, SLC22A13, SLC25A14, SLC29A2, SLC30A5, SMARCA2, SMYD3, SNAP25, SNRNP27, SNX19, SOCS6, SP140, SRSF4, STK32B, STX17, SYNC, SYNGR1, SZT2, TBC1D15, TBX21, TCP10L3, TEP1,
TEX261, TIMM17A, TIMM23, TM4SF4, TMED7, TMEM120B, TMEM140, TMEM177, TMEM185B, TMEM53, TP53BP1, TP53BP2, TPM2, TPMT, TRIM14, TRIM46, TRPM4, TTC28, TUBA1B, UBC, UBE2NL, UGGT1, UQCRB, UROD, USP18,
UTP20, VAMP4, VAV3, VDAC3, WASF2, WDR13, WNT6, ZBTB5, ZKSCAN3, ZMYM5, ZNF227, ZNF384, ZNF395, ZNF419, ZNF428, ZNF44, ZNF510, ZNF532, ZNF544, ZNF586, ZNF609, ZNF614, ZNF638, ZSCAN12, ZSCAN32
